Set: isocarboxazid-3424
Species: Homo sapiens
Database: Harmonizome dataset CMAP Signatures of Differentially Expressed Genes for Small Molecules
Set type: small molecule perturbation
Association: gene-small molecule associations by differential expression of gene following small molecule perturbation
Measurement: gene expression by microarray

Increased expression (99):
PPIL2, ITFG2, PLAU, TMPRSS4, NR6A1, GAL, CSF1, RAB28, SLC25A37, TBC1D22A, HSD17B14, LOC647070, PARVA, ADAM15, FH, FOXN2, ALDH1L1, CTNNBIP1, GHRHR, SLC35E2A, ZNF10, MXD3, GASK1B, TIGD6, HLA-DMA,
SCAND2P, FKBP8, RASAL2, RECQL5, SLC4A4, ETV5, PRAMEF11, BMP1, ATP9A, FGL1, DZANK1, MED25, RNF39, TMOD1, SLC6A8, INCENP, DDX17, STK4, PRR5, STRN, LIMS2, MMP3, ATF6B, IFT25, RPL10,
COMT, R3HCC1L, TFAP4, ARVCF, HAP1, MRPL44, GNG7, LGALS9, PPARD, SLC6A6, NPR2, FRS2, C1orf159, PI4K2A, KDM8, INPP1, EXOG, MBD1, SBF1, HBS1L, OVGP1, CACTIN, NSD3, TOP6BL, LINC00115,
UNC119, GLRA1, TET3, LIG3, BIN1, ZNF79, SLC9A8, TBC1D17, CFI, FGFR4, ANKRD2, YY1, CCDC28B, TK2, ARHGEF11, KITLG, BTBD7, MCC, RAB3IL1, ASPH, WSB1, ABI3BP, CDH6, TCF3

Decreased expression (99):
- ZNF652 (zinc finger protein 652)
- TIMM50 (translocase of inner mitochondrial membrane 50)
- MTHFSD (methenyltetrahydrofolate synthetase domain containing)
- ZNF350 (zinc finger protein 350)
- PRICKLE3 (prickle planar cell polarity protein 3)
- ITGA2 (integrin subunit alpha 2)
- YIPF3 (Yip1 domain family member 3)
- ARFGAP1 (ARF GTPase activating protein 1)
- WDR76 (WD repeat domain 76)
- ERCC4 (ERCC excision repair 4, endonuclease catalytic subunit)
- SLC41A3 (solute carrier family 41 member 3)
- CHKB (choline kinase beta)
- LINS1 (lines homolog 1)
- PKD2 (polycystin 2, transient receptor potential cation channel)
- PMCH (pro-melanin concentrating hormone)
- SLC12A8 (solute carrier family 12 member 8)
- BBS10 (Bardet-Biedl syndrome 10)
- MYO1F (myosin IF)
- FURIN (furin, paired basic amino acid cleaving enzyme)
- ZNF573 (zinc finger protein 573)
- GOLGA8B (golgin A8 family member B)
- LRP3 (LDL receptor related protein 3)
- DGCR11 (DiGeorge syndrome critical region gene 11)
- CCDC9 (coiled-coil domain containing 9)
- CGA (glycoprotein hormones, alpha polypeptide)
- FAAH (fatty acid amide hydrolase)
- CAPRIN2 (caprin family member 2)
- FANCE (FA complementation group E)
- MYO1D (myosin ID)
- PODXL2 (podocalyxin like 2)
- VPS37B (VPS37B subunit of ESCRT-I)
- SMA4
- LRP5 (LDL receptor related protein 5)
- APPL1 (adaptor protein, phosphotyrosine interacting with PH domain and leucine zipper 1)
- TNFSF13 (TNF superfamily member 13)
- AP5S1 (adaptor related protein complex 5 subunit sigma 1)
- ARHGEF16 (Rho guanine nucleotide exchange factor 16)
- NEAT1 (nuclear paraspeckle assembly transcript 1)
- PPIP5K1 (diphosphoinositol pentakisphosphate kinase 1)
- CPAP (centrosome assembly and centriole elongation protein)
- BCL9 (BCL9 transcription coactivator)
- ZW10 (zw10 kinetochore protein)
- MACROH2A2 (macroH2A.2 histone)
- ZNF574 (zinc finger protein 574)
- RAD51AP1 (RAD51 associated protein 1)
- CINP (cyclin dependent kinase 2 interacting protein)
- ICE2 (interactor of little elongation complex ELL subunit 2)
- PLEKHM2 (pleckstrin homology and RUN domain containing M2)
- ZNF552 (zinc finger protein 552)
- RPGR (retinitis pigmentosa GTPase regulator)
- ANKRD13C-DT (ANKRD13C divergent transcript)
- FGF23 (fibroblast growth factor 23)
- SLC44A1 (solute carrier family 44 member 1)
- TMUB2 (transmembrane and ubiquitin like domain containing 2)
- PTK6 (protein tyrosine kinase 6)
- PGPEP1 (pyroglutamyl-peptidase I)
- CEP97 (centrosomal protein 97)
- BAG4 (BAG cochaperone 4)
- LRCH3 (leucine rich repeats and calponin homology domain containing 3)
- PRPH (peripherin)
- LRRC61 (leucine rich repeat containing 61)
- GMEB1 (glucocorticoid modulatory element binding protein 1)
- TRPV1 (transient receptor potential cation channel subfamily V member 1)
- MAP3K6 (mitogen-activated protein kinase kinase kinase 6)
- HERC6 (HECT and RLD domain containing E3 ubiquitin protein ligase family member 6)
- MAP3K2 (mitogen-activated protein kinase kinase kinase 2)
- XYLT2 (xylosyltransferase 2)
- TNS2 (tensin 2)
- SIK1 (salt inducible kinase 1)
- WDR25 (WD repeat domain 25)
- ABHD4 (abhydrolase domain containing 4, N-acyl phospholipase B)
- ZNF532 (zinc finger protein 532)
- GLS2 (glutaminase 2)
- TSPAN14 (tetraspanin 14)
- SREK1IP1 (SREK1 interacting protein 1)
- POU2F1 (POU class 2 homeobox 1)
- SEC22A (SEC22 homolog A, vesicle trafficking protein)
- LOC642236
- SOWAHC (sosondowah ankyrin repeat domain family member C)
- SH2B3 (SH2B adaptor protein 3)
- ZNF623 (zinc finger protein 623)
- IPO8 (importin 8)
- LIG4 (DNA ligase 4)
- VEGFC (vascular endothelial growth factor C)
- SALL2 (spalt like transcription factor 2)
- DNAJB2 (DnaJ heat shock protein family (Hsp40) member B2)
- ACADSB (acyl-CoA dehydrogenase short/branched chain)
- XK (X-linked Kx blood group antigen, Kell and VPS13A binding protein)
- GTF2H3 (general transcription factor IIH subunit 3)
- FOSL1 (FOS like 1, AP-1 transcription factor subunit)
- NUP42 (nucleoporin 42)
- PDK1 (pyruvate dehydrogenase kinase 1)
- EHMT1 (euchromatic histone lysine methyltransferase 1)
- GINS4 (GINS complex subunit 4)
- FAN1 (FANCD2 and FANCI associated nuclease 1)
- LIG1 (DNA ligase 1)
- HIRA (histone cell cycle regulator)
- SGCG (sarcoglycan gamma)
- XRCC2 (X-ray repair cross complementing 2)
